Gene set: HLA-C
Species: Homo sapiens
Database: Harmonizome dataset CM4AI KOLF21J CRISPRi Gene Perturbation Atlas
Description: major histocompatibility complex, class I, C. HLA-C belongs to the HLA class I heavy chain paralogues. This class I molecule is a heterodimer consisting of a heavy chain and a light chain (beta-2 microglobulin). The heavy chain is anchored in the membrane. Class I molecules play a central role in the immune system by presenting peptides derived from endoplasmic reticulum lumen. They are expressed in nearly all cells. The heavy chain is approximately 45 kDa and its gene contains 8 exons. Exon one encodes the leader peptide, exons 2 and 3 encode the alpha1 and alpha2 domain, which both bind the peptide, exon 4 encodes the alpha3 domain, exon 5 encodes the transmembrane region, and exons 6 and 7 encode the cytoplasmic tail. Polymorphisms within exon 2 and exon 3 are responsible for the peptide binding specificity of each class one molecule. Typing for these polymorphisms is routinely done for bone marrow and kidney transplantation. Over one hundred HLA-C alleles have been described [provided by RefSeq, Jul 2008] (NCBI Entrez Gene Database, 3107)
Set type: gene perturbation
Association: gene-gene perturbation associations by differential expression of gene A following perturbation of gene B
Measurement: gene expression by RNA-seq

Increased expression (239):
FGF21, CHRM1, FGF23, CNTN6, ANKRD22, PTPN20, SLC46A3, FSHR, KLK6, PIWIL3, APOBEC4, CTRC, PTPRC, NMBR, MAGED4, ICAM2, C11orf16, LRRN4, LY6S, PSCA, TAS2R13, SDR9C7, BFSP2, LBX2, PI16,
TECTB, COLEC10, SLC5A7, SLC6A4, WT1, RNASEL, CEMP1, CLEC12A, NYAP2, HBZ, PLIN4, ASB17, DIRAS2, TBATA, SLC39A5, GNAT3, OR2AJ1, SPP2, LONRF3, SIGLEC9, DSG3, PPBP, NDST4, TMEM151A, SPINK13,
HORMAD1, PEAR1, PNOC, GJB4, SRMS, SLC22A10, SPMAP1, SMIM40, PHF24, ALDOB, ROPN1L, AANAT, ELOVL3, FOXC2, HSPA6, FAM228A, ELOA2, GSTT4, TEKTL1, CIMIP4, LITAFD, OR52P1, GSG1L2, HOATZ, CFAP276,
H2BW2, TEX13C, F5, GATA1, TLR8, TMEM235, WNT11, TRIM63, TEX101, LOC124905976, REG4, RS1, ISM2, AWAT1, TCF23, KL, PRDM7, TXNRD2, LTA, ASIC3, CAPN8, BARX2, MS4A13, S100B, TAS2R39,
CD5L, SMIM22, PPP1R14D, OR8H1, MAGEB17, PENK, SCGB1A1, PRSS55, PRSS57, PGR, NCR1, CTRB1, SPRN, C5AR2, ABCA10, CLEC1A, DLX2, SPATA25, DMRT1, KCNF1, OR52K1, LYL1, IL21R, MAP3K19, ADAMDEC1,
CYP26B1, LRRK2, CHRNA6, GLOD5, CYSLTR1, RGSL1, LCT, LMOD2, AGAP2, TECRL, OR10G4, FBXL14, SYNGR4, CFP, NLRP14, ZNF648, NLRP5, MROH2A, C5orf46, MAP4K2, CLEC2A, CRTAM, NPC1L1, ITGAD, MMRN1,
HRG, SDSL, NKX6-1, MEIS1, NPAS4, VTCN1, TMEM86A, CLEC18B, NUTM2B, NUTM2D, HMGB4, KLRG2, PRODH, CES3, PVALEF, UTS2, RPL18A, CHST6, PRDM11, TIMM22, ITCH, MBIP, GINM1, LPIN1, WDR82,
ACSS2, NPSR1, MCM2, CCDC90B, DHRS4L2, SCNN1A, NAV2, FA2H, SRPRB, EFCAB11, MKRN1, TAP1, MPG, SPAG9, LRP4, AURKB, SPESP1, SLC75A1, ARMCX5-GPRASP2, MYO19, UCP1, AKR7L, CRLF2, PRUNE1, IRS1,
PDZK1, RNF40, MANEA, BCDIN3D, GDF9, GTF2A1, ZZEF1, GPSM2, COMMD2, P2RY1, TMEM138, EFCAB14, CDC50B, NSUN6, PDZD7, SERINC3, RRM2, CTSA, BAP1, SBNO2, LMBR1, RREB1, BTBD2, FGF22, SNTN,
RAD21L1, AADACL3, MESP1, FOXB1, GMFB, IFT56, CRIPTO3, COPG1, CYB5R3, TDRD3, RCCD1, PLK4, SRCIN1, ELP3

Decreased expression (96):
HLA-C, H2BC8, CRYAB, SLC4A1AP, TMC2, NRIP2, CHUK, ZNF32, NTSR1, H2BC13, NTRK1, MPL, GPRC5A, PRR22, GPR83, CCL27, EMCN, AXDND1, CXCR5, THSD8, FAM240C, CYP2D6, MPIG6B, CFAP141, PCDHB6,
OR2AG2, FETUB, HLF, ELFN2, ANKRD34A, FCER1G, USH1G, P3H1, POLR2G, TLE1, SLC16A8, MED18, PIK3R3, IQGAP1, COL4A3, AP1S3, EIF2D, SNX1, ZRSR2, PLCD4, TRPC6, PGAM2, SLFN5, CCZ1B, LIME1,
CNGB3, DFFA, DCDC1, INTS11, ZNF157, SCX, POFUT3, CISD1, LUC7L3, MCUR1, OPRK1, BIRC6, POU6F2, SRSF1, TMSB15C, CCDC57, PLAA, RO60, ABCB9, ATR, CDC20B, HTR1E, ISY1, OAF, IER5L,
PIH1D2, PCSK4, MPHOSPH9, BRCA2, EOLA1, FMO1, MAGEL2, DHRSX, MED13L, HYAL2, GPBP1, ZNHIT2, MEX3B, HLA-B, SEMA3C, PTPDC1, PTPN2, TRPM7, CAPN15, APBA1, TUG1
